# TCS 1102

Organism: Homo sapiens
Source: Harmonizome dataset DeepCoverMOA Drug Mechanisms of Action
Set type: drug perturbation
Association: gene-small molecule associations by differential expression of gene following small molecule perturbation
Measurement: protein expression by mass spectrometry

High expression (100):
- TASP1 (taspase 1)
- ABHD2 (abhydrolase domain containing 2, acylglycerol lipase)
- CYP24A1 (cytochrome P450 family 24 subfamily A member 1)
- PIGW (phosphatidylinositol glycan anchor biosynthesis class W)
- DNAAF2 (dynein axonemal assembly factor 2)
- TMC5 (transmembrane channel like 5)
- RPE (ribulose-5-phosphate-3-epimerase)
- SLC43A2 (solute carrier family 43 member 2)
- SLC16A6 (solute carrier family 16 member 6)
- TIMM10B (translocase of inner mitochondrial membrane 10B)
- RPL36A (ribosomal protein L36a)
- FAM135B (family with sequence similarity 135 member B)
- SOX12 (SRY-box transcription factor 12)
- ZNF273 (zinc finger protein 273)
- IFIH1 (interferon induced with helicase C domain 1)
- ZMYM5 (zinc finger MYM-type containing 5)
- ZNF35 (zinc finger protein 35)
- CYP51A1 (cytochrome P450 family 51 subfamily A member 1)
- FAM241B (family with sequence similarity 241 member B)
- MCFD2 (multiple coagulation factor deficiency 2, ER cargo receptor complex subunit)
- DOLK (dolichol kinase)
- ASTE1 (asteroid structure-specific endonuclease 1)
- FBXW4 (F-box and WD repeat domain containing 4)
- PANK3 (pantothenate kinase 3)
- CNTLN (centlein)
- NRP1 (neuropilin 1)
- DOHH (deoxyhypusine hydroxylase)
- DGKE (diacylglycerol kinase epsilon)
- EPHX4 (epoxide hydrolase 4)
- POLR2L (RNA polymerase II, I and III subunit L)
- ADM (adrenomedullin)
- HAPSTR1 (HUWE1 associated protein modifying stress responses)
- ERH (ERH mRNA splicing and mitosis factor)
- RABEP2 (rabaptin, RAB GTPase binding effector protein 2)
- FBXW2 (F-box and WD repeat domain containing 2)
- DYNLRB1 (dynein light chain roadblock-type 1)
- ADGRF1 (adhesion G protein-coupled receptor F1)
- STX1A (syntaxin 1A)
- ATP8B2 (ATPase phospholipid transporting 8B2)
- MYH3 (myosin heavy chain 3)
- PDP2 (pyruvate dehydrogenase phosphatase catalytic subunit 2)
- RPL34 (ribosomal protein L34)
- RPL26 (ribosomal protein L26)
- ZDHHC8 (zDHHC palmitoyltransferase 8)
- ELK4 (ETS transcription factor ELK4)
- SERPINI1 (serpin family I member 1)
- TAF9B (TATA-box binding protein associated factor 9b)
- POLE3 (DNA polymerase epsilon 3, accessory subunit)
- VPS13A (vacuolar protein sorting 13 homolog A)
- KLF13 (KLF transcription factor 13)
- NME6 (NME/NM23 nucleoside diphosphate kinase 6)
- FUT1 (fucosyltransferase 1 (H blood group))
- RITA1 (RBPJ interacting and tubulin associated 1)
- HAUS1 (HAUS augmin like complex subunit 1)
- MRPL51 (mitochondrial ribosomal protein L51)
- JDP2 (Jun dimerization protein 2)
- ANTKMT (adenine nucleotide translocase lysine methyltransferase)
- ERP29 (endoplasmic reticulum protein 29)
- ZNF12 (zinc finger protein 12)
- FPGT (fucose-1-phosphate guanylyltransferase)
- FAN1 (FANCD2 and FANCI associated nuclease 1)
- MRPL53 (mitochondrial ribosomal protein L53)
- HCFC2 (host cell factor C2)
- PPP1R12B (protein phosphatase 1 regulatory subunit 12B)
- SLC44A2 (solute carrier family 44 member 2 (CTL2 blood group))
- MYL3 (myosin light chain 3)
- PHF19 (PHD finger protein 19)
- NAPEPLD (N-acyl phosphatidylethanolamine phospholipase D)
- ABCB4 (ATP binding cassette subfamily B member 4)
- PCSK6 (proprotein convertase subtilisin/kexin type 6)
- B9D1 (B9 domain containing 1)
- BORCS6 (BLOC-1 related complex subunit 6)
- SERINC5 (serine incorporator 5)
- SPEG (striated muscle enriched protein kinase)
- MT-ATP6 (mitochondrially encoded ATP synthase 6)
- POLR1H (RNA polymerase I subunit H)
- FBXL16 (F-box and leucine rich repeat protein 16)
- PRRX2 (paired related homeobox 2)
- CLTA (clathrin light chain A)
- MID1IP1 (MID1 interacting protein 1)
- PSMB9 (proteasome 20S subunit beta 9)
- TOMM5 (translocase of outer mitochondrial membrane 5)
- RPL23 (ribosomal protein L23)
- SRD5A3 (steroid 5 alpha-reductase 3)
- ABHD17C (abhydrolase domain containing 17C, depalmitoylase)
- NAIF1 (nuclear apoptosis inducing factor 1)
- ACP1 (acid phosphatase 1)
- TAF1L (TATA-box binding protein associated factor 1 like)
- SGMS2 (sphingomyelin synthase 2)
- TENT5A (terminal nucleotidyltransferase 5A)
- ELOB (elongin B)
- HIKESHI (heat shock protein nuclear import factor hikeshi)
- FLYWCH1 (FLYWCH-type zinc finger 1)
- PMS2 (PMS1 homolog 2, mismatch repair system component)
- ASB13 (ankyrin repeat and SOCS box containing 13)
- STMN3 (stathmin 3)
- UBQLN1 (ubiquilin 1)
- RBPJL (recombination signal binding protein for immunoglobulin kappa J region like)
- SYTL2 (synaptotagmin like 2)
- C6orf47 (chromosome 6 open reading frame 47)

Low expression (98):
APOB, ENO1, TNFRSF10D, SPRED2, RGN, MYBPC1, PIP4P2, F10, TMEM63A, ALS2CL, C1QTNF3, PAH, TBC1D22A, NCOA1, SAXO6, TCTN1, RNF145, DNM1L, KLHL25, TBC1D16, RNF13, PCLO, NDFIP1, VCPKMT, CD82,
SLC4A3, BNIP2, ZNF564, APOE, ZCCHC24, TOX2, TSPAN3, YIF1B, TACSTD2, GALNT13, SDF2, ZNF729, TMEM106C, HKDC1, GSE1, MARCKSL1, MSMO1, TMEM59, HYKK, IFT57, ARID5B, PRKACA, FUNDC2, RABGGTB, LBR,
DAP, GEM, TM7SF2, F2RL1, HNRNPA2B1, CCNQ, CDKN1A, NEBL, NLGN2, PDIA4, PUF60, LPIN1, DIPK1A, ZC4H2, PKM, APLP1, DMWD, TRIM7, VASN, CRTC1, PIMREG, DIPK1B, OASL, SCAP, ITGB8,
MARCKS, ITM2C, NLRC3, MDP1, TTC8, TMEM184A, BCL6, UBE2E2, B4GALT5, FAM117A, PLK2, ZNF597, EGFL7, FNTB, PEX14, KLHL26, KCTD18, COX10, HRAS, KIAA0586, GRTP1, FHL1, AMDHD2

Link: https://pubchem.ncbi.nlm.nih.gov/compound/11960895
